Organism: Homo sapiens
Source: Enrichr library LINCS L1000 CRISPR KO Consensus Sigs
Set type: genes differentially expressed after knockdown, knockout, mutation or overexpression of the named gene
Resource: https://maayanlab.cloud/sigcom-lincs/#/Download

Up-regulated or higher (245):
FSTL1, KIF1A, P4HTM, FRZB, IPO9, ABCA3, PRUNE2, ARG2, DUSP7, DNAJA3, TNNC1, ID1, AZGP1, MXD4, GSTT1, RBPMS, CALCA, AQP3, RABEP2, MGRN1, CBS, RHOBTB2, SLC30A1, NPAS2, STEAP3,
LUM, MAOA, KLK2, ZBTB18, COL6A2, CIT, ALOX5, AGRN, SLC7A5, MYBPC1, BCL7B, FGG, KCND3, MAGEA3, SPRY2, IFI6, CALCB, NUCKS1, DBI, TXLNA, PENK, MOK, ZBTB16, CXCL13, EFNB2,
LIMCH1, SEMA4C, SRD5A1, SYNE1, TMEM158, STUB1, DRAP1, LTBP3, TNS3, DLK1, TNK2, HSPA1A, PTN, PDLIM4, PFN2, CLGN, IGFBP4, TPSAB1, MAZ, CD320, SC5D, ELN, PRDX2, EPHB2, NKX3-1,
TENM1, SV2C, LAMA5, CDKN1B, COCH, NDE1, ADGRF5, FASN, PPIE, PTGS2, PKN1, SPRY4, SPON2, MMP7, DLC1, BCHE, COMT, KANK2, RPN1, CRTAC1, LTBP4, PLXNA1, MED13, BRD4, LDOC1,
SLC75A1, NES, LPCAT1, EHD3, GSPT2, MAP1B, RGS3, WDTC1, LAMC1, SYNM, LGALS3BP, SLC34A2, HGSNAT, PCDH17, CADM1, ST3GAL5, KIF18B, DEGS1, PTP4A3, STAB1, PLXND1, ABL1, COL6A1, SEMA5A, KLK3,
JMJD6, TNNI2, TACC2, MAGEA6, ABAT, FBXW12, NFIC, IRAK1, CCL21, SMAD7, GAREM1, WWC3, CYP4B1, GUSB, SCGB1A1, ABCC4, ACTN4, EML3, PCP4, NNMT, LY6E, ACADVL, LYPD1, GNA11, SOD3,
ZBTB20, NKX2-1, BCAM, TIMP1, THBS4, TPSB2, SERPINF1, RDH11, CNOT7, TRIO, ABHD2, TMSB15A, MXRA5, RNF128, NPTX2, LBH, A2M, GUCY1A1, GALNT2, RHOBTB3, TUBB2B, SFTPB, TBX2, LSM5, FADS1,
ENG, RGS16, KEAP1, SOX11, IGFBP2, RAB5B, C1QB, SCAND1, TENT4A, TGFBI, DGKZ, CACNA2D2, LPL, BGN, ADGRG2, SDC3, SLIT2, SFTPC, PTBP1, ACP5, KLF5, ADIRF, TUBG1, INPPL1, PLCB3,
SPOCK2, ARHGEF40, BEX3, ZNF444, TLE2, FADS2, TMEM87A, MMP2, NFATC3, COL1A2, PKIA, INTS1, ITGA3, RELB, SFTPA2, UBE2S, TNS1, EMILIN1, CXCL14, PIGG, ARL6IP1, RHBDF1, HMGCS1, TMEM204, SRPRA,
DHCR24, CITED1, MGP, PMEPA1, QPCT, RTN1, P3H2, DPYSL3, SFTPD, HAUS2, NETO2, NGFR, EMP2, GATA2, GPSM2, CDH2, OSBPL10, TMX4, TIMM17B, SMARCC2

Down-regulated or lower (245):
ABHD17B, ACKR3, ADA, ADAM10, ADAM28, ADAMTS5, ADH1B, ADH1C, ADH5, ADM, AK4, AKR1B10, AKR1C3, ALDH6A1, ALDOB, ANG, ANXA3, AOC1, APLP1, ASRGL1, ATF3, ATG5, ATP5F1C, ATXN1, AZIN1,
B3GNT2, BAALC, BCL2A1, BLNK, CA14, CA2, CAMK2N1, CASP7, CCNB1IP1, CCNG1, CDC42, CEACAM1, CEACAM8, CGGBP1, CGRRF1, CHEK1, CHGB, CHP1, CHST15, CITED2, CLC, CLCA4, CLDN10, CLDN8, CLNS1A,
COG5, COL4A5, CPD, CRIP1, CRISP3, CRYL1, CSTA, CTSG, CTSV, CYBRD1, DAPK1, DAZAP2, DCUN1D4, DEFA4, DEFB1, DEPTOR, DHRS9, DMTF1, DNTT, DSP, DUSP1, EAF2, EDN3, EFHD1, EGR1,
EHF, ELANE, ELL2, ELP3, EMX2, ENPP2, EPCAM, ERO1A, ESRP1, ETNPPL, EVI2A, EXOC5, FAM171A1, FRS2, GABPB1, GABRP, GALNT12, GASK1B, GATM, GCNT3, GDI2, GJA1, GLUD2, GNA13, GNAI3,
GOLT1B, GPR37, GRAMD2B, HERPUD1, HNMT, HOXB2, HOXB6, HOXB7, HP1BP3, HSD11B2, HSD17B2, HSPA2, HTR2B, HTRA1, IKZF5, IL15, IL1R2, ISG20, IVNS1ABP, KLF4, KPNA4, KRT19, KRT6A, KYNU, LCN2,
LGALS4, LTF, MAL, MAP1LC3B, MAP7, MATR3, MCL1, MDFIC, MED6, MEIS1, MFAP5, MGAM, MICA, MICB, MMP8, MPO, MRS2, MS4A3, MYB, MYRF, NCK1, NFYA, NHERF1, NMD3, NNT,
NPR3, NREP, NUDT21, OAT, PAK1, PALLD, PCK1, PCNA, PDP1, PDZK1, PEA15, PER3, PERP, PHACTR4, PI3, PITX1, PKP2, PLS1, PODXL, PPP2R3C, PPP6C, PREPL, PRPF18, PTBP3, QRSL1,
RAB11FIP1, RAB25, RAB4A, RARRES1, RB1, RBP4, RCAN1, RCBTB2, RESF1, RGS10, RHOA, RNASE2, RPS4Y1, RPS5, S100A10, S100A12, S100A14, S100A7, S100A8, S100A9, S100P, SCAMP1, SCGB1D2, SCGB2A1, SCGB2A2,
SCYL2, SEPHS1, SERPINB1, SERPINB2, SERPINB8, SET, SH3YL1, SHTN1, SI, SLC2A10, SLC31A2, SNAP25, SPINT2, SRP72, SRSF6, SSR3, STOM, STX7, STXBP6, TAF9B, TANK, TCN1, TFF1, THBS1, TMEM230,
TMOD3, TNFSF10, TP53I3, TPD52L1, TPM4, TRAM1, TSPAN1, TUBB2A, TUFT1, UGP2, UGT2B15, UGT2B17, UVRAG, VCAN, VLDLR, VNN1, VPS26C, YIPF5, ZC3H13, ZNF277

Gene set: SORD
